oxamniquine-7344
Homo sapiens, Harmonizome dataset CMAP Signatures of Differentially Expressed Genes for Small Molecules

Set type: small molecule perturbation
Association: gene-small molecule associations by differential expression of gene following small molecule perturbation
Measurement: gene expression by microarray

Increased expression (100):
- PLIN2 (perilipin 2)
- MGAT2 (alpha-1,6-mannosyl-glycoprotein 2-beta-N-acetylglucosaminyltransferase)
- COX4I1 (cytochrome c oxidase subunit 4I1)
- MYOF (myoferlin)
- MACF1 (microtubule actin crosslinking factor 1)
- PITX2 (paired like homeodomain 2)
- KCNJ3 (potassium inwardly rectifying channel subfamily J member 3)
- RABGAP1 (RAB GTPase activating protein 1)
- RO60 (Ro60, Y RNA binding protein)
- SLC67A1-AS (SLC67A1 antisense RNA)
- PADI1 (peptidyl arginine deiminase 1)
- H2AC15 (H2A clustered histone 15)
- VPS37A (VPS37A subunit of ESCRT-I)
- CDK13 (cyclin dependent kinase 13)
- UBXN6 (UBX domain protein 6)
- SUGP1 (SURP and G-patch domain containing 1)
- PLK4 (polo like kinase 4)
- ADM (adrenomedullin)
- SPSB3 (splA/ryanodine receptor domain and SOCS box containing 3)
- SSPN (sarcospan)
- SLC2A8 (solute carrier family 2 member 8)
- THSD4 (thrombospondin type 1 domain containing 4)
- UPF3A (UPF3A regulator of nonsense mediated mRNA decay)
- RANBP1 (RAN binding protein 1)
- MIIP (migration and invasion inhibitory protein)
- SIGLEC15 (sialic acid binding Ig like lectin 15)
- LMF2 (lipase maturation factor 2)
- DSCAM (DS cell adhesion molecule)
- RND1 (Rho family GTPase 1)
- LHX6 (LIM homeobox 6)
- HNMT (histamine N-methyltransferase)
- ELK4 (ETS transcription factor ELK4)
- KLHL24 (kelch like family member 24)
- EHBP1L1 (EH domain binding protein 1 like 1)
- KLF5 (KLF transcription factor 5)
- CCN1 (cellular communication network factor 1)
- FAAP100 (FA core complex associated protein 100)
- SGPL1 (sphingosine-1-phosphate lyase 1)
- S100A4 (S100 calcium binding protein A4)
- PIK3R5 (phosphoinositide-3-kinase regulatory subunit 5)
- PAOX (polyamine oxidase)
- VPS13D (vacuolar protein sorting 13 homolog D)
- POFUT1 (protein O-fucosyltransferase 1)
- OR1D2 (olfactory receptor family 1 subfamily D member 2)
- MFGE8 (milk fat globule EGF and factor V/VIII domain containing)
- PLPPR2 (phospholipid phosphatase related 2)
- PPIL2 (peptidylprolyl isomerase like 2)
- DFFB (DNA fragmentation factor subunit beta)
- ERMAP (erythroblast membrane associated protein (Scianna blood group))
- LOC157562
- MLLT10 (MLLT10 histone lysine methyltransferase DOT1L cofactor)
- RPL23AP32 (ribosomal protein L23a pseudogene 32)
- KRT13 (keratin 13)
- FAM120C (family with sequence similarity 120 member C)
- FANCC (FA complementation group C)
- STK17A (serine/threonine kinase 17a)
- FMOD (fibromodulin)
- NF1 (neurofibromin 1)
- DOK1 (docking protein 1)
- MICOS10P1 (MICOS10 pseudogene 1)
- TAP2 (transporter 2, ATP binding cassette subfamily B member)
- SLC44A1 (solute carrier family 44 member 1)
- VWA1 (von Willebrand factor A domain containing 1)
- RRBP1 (ribosome binding protein 1)
- EPB41L4B (erythrocyte membrane protein band 4.1 like 4B)
- CLTA (clathrin light chain A)
- ST20 (suppressor of tumorigenicity 20)
- VN1R1 (vomeronasal 1 receptor 1)
- ATP9A (ATPase phospholipid transporting 9A)
- ZMIZ2 (zinc finger MIZ-type containing 2)
- GNG3 (G protein subunit gamma 3)
- C1QTNF3 (C1q and TNF related 3)
- CLBA1 (clathrin binding box of aftiphilin containing 1)
- RFX2 (regulatory factor X2)
- EGFR (epidermal growth factor receptor)
- JAM3 (junctional adhesion molecule 3)
- ADCY1 (adenylate cyclase 1)
- S100A11 (S100 calcium binding protein A11)
- NF2 (NF2, moesin-ezrin-radixin like (MERLIN) tumor suppressor)
- LY6D (lymphocyte antigen 6 family member D)
- NCOA2 (nuclear receptor coactivator 2)
- MAP3K9 (mitogen-activated protein kinase kinase kinase 9)
- TSPAN9 (tetraspanin 9)
- CRTC1 (CREB regulated transcription coactivator 1)
- STK17B (serine/threonine kinase 17b)
- HPX (hemopexin)
- SVEP1 (sushi, von Willebrand factor type A, EGF and pentraxin domain containing 1)
- PLA2G3 (phospholipase A2 group III)
- DIXDC1 (DIX domain containing 1)
- FGL1 (fibrinogen like 1)
- ZFHX2 (zinc finger homeobox 2)
- ANGEL2 (angel homolog 2)
- VPS9D1 (VPS9 domain containing 1)
- RAD54L2 (RAD54 like 2)
- RLN1 (relaxin 1)
- RHOBTB2 (Rho related BTB domain containing 2)
- NCAPH2 (non-SMC condensin II complex subunit H2)
- SEC24D (SEC24 homolog D, COPII component)
- SKIC8 (SKI8 subunit of superkiller complex)
- RASAL2 (RAS protein activator like 2)

Decreased expression (97):
- TINF2 (TERF1 interacting nuclear factor 2)
- LOC202181
- DAPP1 (dual adaptor of phosphotyrosine and 3-phosphoinositides 1)
- SDC3 (syndecan 3)
- ARSB (arylsulfatase B)
- KAT2A (lysine acetyltransferase 2A)
- FAM114A1 (family with sequence similarity 114 member A1)
- OSGEP (O-sialoglycoprotein endopeptidase)
- QTRT1 (queuine tRNA-ribosyltransferase catalytic subunit 1)
- ZNF701 (zinc finger protein 701)
- TM7SF3 (transmembrane 7 superfamily member 3)
- FAM53B (family with sequence similarity 53 member B)
- LZTS3 (leucine zipper tumor suppressor family member 3)
- IRF2BP1 (interferon regulatory factor 2 binding protein 1)
- GNL1 (G protein nucleolar 1)
- PCDHB8 (protocadherin beta 8)
- KLHL28 (kelch like family member 28)
- KIF13B (kinesin family member 13B)
- MFSD11 (major facilitator superfamily domain containing 11)
- TRAPPC14 (trafficking protein particle complex subunit 14)
- H2AC13 (H2A clustered histone 13)
- LIG4 (DNA ligase 4)
- WDR62 (WD repeat domain 62)
- GPR27 (G protein-coupled receptor 27)
- STARD5 (StAR related lipid transfer domain containing 5)
- DGCR11 (DiGeorge syndrome critical region gene 11)
- SLC8B1 (solute carrier family 8 member B1)
- DNAL4 (dynein axonemal light chain 4)
- HYI (hydroxypyruvate isomerase (putative))
- ANKZF1 (ankyrin repeat and zinc finger peptidyl tRNA hydrolase 1)
- SLC12A8 (solute carrier family 12 member 8)
- ZDHHC13 (zDHHC palmitoyltransferase 13)
- GSTT1 (glutathione S-transferase theta 1)
- GLB1L2 (galactosidase beta 1 like 2)
- TMEM120B (transmembrane protein 120B)
- CUL9 (cullin 9)
- PCDHA9 (protocadherin alpha 9)
- STARD3 (StAR related lipid transfer domain containing 3)
- RPGR (retinitis pigmentosa GTPase regulator)
- H2BC4 (H2B clustered histone 4)
- FOXJ2 (forkhead box J2)
- CHML (CHM like Rab escort protein)
- LMO2 (LIM domain only 2)
- SLC68A1 (solute carrier family 68 member 1)
- OFD1 (OFD1 centriole and centriolar satellite protein)
- HOXC10 (homeobox C10)
- ZNF506 (zinc finger protein 506)
- KREMEN2 (kringle containing transmembrane protein 2)
- MAP3K6 (mitogen-activated protein kinase kinase kinase 6)
- CORT (cortistatin)
- MTERF4 (mitochondrial transcription termination factor 4)
- LY6G5C (lymphocyte antigen 6 family member G5C)
- DYSF (dysferlin)
- VEGFC (vascular endothelial growth factor C)
- ARHGEF1 (Rho guanine nucleotide exchange factor 1)
- C14orf132 (chromosome 14 open reading frame 132)
- CBX7 (chromobox 7)
- DDIT3 (DNA damage inducible transcript 3)
- IFI6 (interferon alpha inducible protein 6)
- ANXA2P3 (annexin A2 pseudogene 3)
- ZNF623 (zinc finger protein 623)
- HP1BP3 (heterochromatin protein 1 binding protein 3)
- CCDC88C (coiled-coil and HOOK domain protein 88C)
- WWC2 (WW and C2 domain containing 2)
- NDE1 (nudE neurodevelopment protein 1)
- SLC41A3 (solute carrier family 41 member 3)
- IRF9 (interferon regulatory factor 9)
- TMPRSS3 (transmembrane serine protease 3)
- SUPT3H (SPT3 homolog, SAGA and STAGA complex component)
- ALPK1 (alpha kinase 1)
- PODXL (podocalyxin like)
- ACTR3B (actin related protein 3B)
- ATP8B2 (ATPase phospholipid transporting 8B2)
- RNF31 (ring finger protein 31)
- VASP (vasodilator stimulated phosphoprotein)
- TUBA3C (tubulin alpha 3c)
- MED9 (mediator complex subunit 9)
- KRI1 (KRI1 homolog)
- SRD5A3 (steroid 5 alpha-reductase 3)
- KDM5C (lysine demethylase 5C)
- SOX12 (SRY-box transcription factor 12)
- SLC5A2 (solute carrier family 5 member 2)
- CRYZL1 (crystallin zeta like 1)
- NT5DC3 (5'-nucleotidase domain containing 3)
- HIVEP3 (HIVEP zinc finger 3)
- KRT24 (keratin 24)
- RPAIN (RPA interacting protein)
- FBXL15 (F-box and leucine rich repeat protein 15)
- CDK20 (cyclin dependent kinase 20)
- SREK1IP1 (SREK1 interacting protein 1)
- FBXO31 (F-box protein 31)
- TCTN1 (tectonic family member 1)
- ADCY7 (adenylate cyclase 7)
- TLE5 (TLE family member 5, transcriptional modulator)
- SCN1B (sodium voltage-gated channel beta subunit 1)
- LINC00339 (long independently transcribed non-coding RNA 339)
- TMCC2 (transmembrane and coiled-coil domain family 2)
